SLC16A14
Homo sapiens, CM4AI KOLF21J CRISPRi Gene Perturbation Atlas, Harmonizome

Up-regulated genes (253):
LTB4R2 RGS11 DRD2 PSMA8 EZH1 SCRT1 FAM90A26 PAX9 CFAP210 CNTF MORN1 CLEC4D B3GNT6 NOTUM H3C13 ANXA1 GIMAP8 KIF3C CSTL1 OR52N4 FAM217B MUC22 ZNF496 C17orf113 FRMD6
MAFA DDX46 GOLGA8T SH2D1B IPO5 ZNF366 NUBP2 FLACC1 AKR1C8 ATP10B STAB2 UBXN8 CDC42BPB NR2F1 LEPR C11orf91 KLHL35 LAT SCN10A GNG8 ARMCX5-GPRASP2 SLC4A8 RPS6KB1 SERINC4 AMN
SLC5A9 SMIM5 INTS1 SYT15 RPL3L DPF3 AKR1C2 GBX2 CYP3A43 TMPRSS11A H3-5 SMCO3 KIF23 CD274 MAGEA12 EDARADD NSG2 SPARC SBF2 ADAM8 SMIM22 FOXD4L5 CCDC92 DERPC OR51I2
AIFM3 PRDM16 RUNX3 TRPV5 SMKR1 UBE2D4 MSX1 CNTNAP4 EGR2 LINC02798 GRID2IP PRRT4 UTS2R TM2D3 IL2RB PPP1R3G VN1R2 C11orf42 MRC1 ASCL2 NPPB UPK3A CXCR4 CACNG3 GYS2
KDM7A PHF3 CSGALNACT1 IFIT1B CHD6 TCF21 ATRNL1 GPR150 ALDH3B1 C20orf204 YIPF5 CLIC5 PRR15L SIK3 NWD1 ASF1A SRL APOB SHB HSD17B13 SERTM1 MYADML2 AQP8 CYP2E1 PTGDR2
KIF22 WFDC6 ANKRD53 CHST13 TACSTD2 LIX1 UST CD8A XKR3 FGD3 MIER2 INSRR CIMAP2 KRT77 CFAP100 OTP ITGB2 ITGAL ZAP70 ULK4 PRM1 KLK8 RGS12 LRRC71 CSAG1
ARHGAP17 RGCC LTB SGCD ACRBP PEMT ACTL8 DAPL1 HLA-DMB PDE7B LMOD3 RUMY2 HMBS OOSP1 PRRT1B SLC36A3 SPATA9 ENTHD1 STK32A SEL1L2 MIP CA5A TF FKBP9 ATG101
RFPL2 FGF4 PRDM6 TMEM235 SIAH1 C5orf52 FOXI3 GJB3 KCNJ14 ARID2 C1QL3 SLC9A7 B3GNT8 MOXD1 CLEC1A SPINT3 AIPL1 PDZRN4 TBX22 CAMK1G CLRN1 LHX2 CCDC136 CFHR1 PIK3C2G
BBS5 RPL23A COL17A1 AQP6 ABCA4 FAM90A1 LSM14B SPI1 ZNF892 GBP4 GASK1B DLGAP1 TPTE2 TEX19 KCNK7 STING1 POU3F1 LRRN4 ASIC3 IL31RA DYNAP SULT1A4 ABCC12 PABPC1L2A MUC21
SLC39A2 MDFIC2 KLK12 USP24 EPC2 OR52H1 GNG3 TRIM10 CPED1 NAT2 ALPK2 IL33 TRIM7 PDILT ANKRD22 OSBP OR2B6 LMNTD1 LRRC72 CATSPER4 TAS1R1 SYT5 RBMXL3 RFTN1 ABHD15
LIN7A CAGE1 DMP1
